Organism: Mus musculus
Source: Enrichr library RummaGEO DrugPerturbations 2025
Set type: genes differentially expressed after treatment with a drug or compound
Resource: https://rummageo.com/

Up-regulated or higher (78):
Slc17a1, Bmal1, Ngfr, Fmo3, Lvrn, Scn1b, Map1s, Dtx4, Rorc, Mfge8, Bmpr1b, Fndc9, Socs5, Fbn1, Lingo4, Bcam, Arhgap1, Sh3rf2, Atp6v0e2, Spry1, Celsr3, Ltf, Per1, Slc45a3, St3gal2,
Chmp4c, Taf1c, Mical2, Heatr6, Cry1, Sfrp2, Nedd4l, Adgrb2, Tmprss4, Ttc39a, Ncapd2, Cyfip2, Meox2, Cryab, Capn15, Clstn1, Sftpb, Tnfsf14, Atf6b, Trim68, Cad, Tmem132a, En2, GZMH, Gypc,
Nup188, Sh3bp1, Als2cl, Abtb2, Anks6, Slc17a4, Cd109, Blnk, Prdm14, Folr1, Msantd3, Chst14, Neu3, Ncoa5, Gon4l, Lta, Arl10, Slain1, Dnah10, Lgalsl, Avpr1a, Smpdl3b, Vpreb3, Ppp1r1b, Mtmr11,
Dynll1, Ajuba, Cercam

Down-regulated or lower (41):
Mtif2, Zap70, Eif4b, Ccdc171, Brip1, Mblac2, Ypel5, Nipal4, Neb, Jph1, Mn1, Fign, Irf7, Mycbp, Flcn, Npas2, Pif1, Nr6a1, Boll, Acsl6, Olig1, Tspo2, Chic1, Tgds, Nr2f2,
Pcmtd2, Kcnk10, Slc22a4, Spout1, Tiam2, Prob1, Scn2b, Cilp2, Dnajc10, Mgst1, Kdm7a, Lrrc7, Mcm10, Or51f1, Sh3bgrl, Gtpbp10

Gene list: GSE243491 3 V 2 OXALIPLATIN MOUSE
Study: GSE243491
